Organism: Mus musculus
Source: Enrichr library SysMyo Muscle Gene Sets
Set type: genes differentially expressed in disease samples or models against controls
Resource: http://sys-myo.rhcloud.com/

Down-regulated or lower (49):
Abcc9, Abcd3, Acsl1, Adig, Adss1, Amd1, Amy1, Arfgef1, Bnip3, Ca3, Cd59a, Ces1d, Chpt1, Ckmt2, Clu, COQ10AEGLN1, Cpt2, Dym, Ephx2, Fasn, Fgf1, Gpcpd1, Isca1, Kitl, Lgalsl,
Lpin1, Lpl, Pck1, Pdk4, Pitpnc1, Pkia, Pla2g12a, Plac9, Plbd1, Plin4, Prxl2a, Pvalb, Rab12, Rhou, Rps6ka2, Scd1, Serpine2, Slc25a20, Suclg2, Tmem181a, Tuba8, Ube2b, Ugp2, Zbtb16

Gene list: MGS117 Murine diaphragmage 112d mdx v ctl PMID 14681298
Study: PMID:14681298
